# CRCGN015_MCF10A.WT.HP_24H:F23

Organism: Homo sapiens
Source: Harmonizome dataset Carcinogenome Chemical Perturbation Carcinogenicity Signatures
Set type: small molecule perturbation
Association: gene-small molecule perturbation associations by differential expression of gene following small molecule perturbation
Measurement: gene expression by L1000 assay

1h-1,2,3-benzotriazole 33.61 um perturbation at 24 h in MCF10A.WT.HP (Carcinogenome)

Increased expression (15):
- SNAP25 (synaptosome associated protein 25)
- AGR2 (anterior gradient 2, protein disulphide isomerase family member)
- ADO (2-aminoethanethiol dioxygenase)
- STAP2 (signal transducing adaptor family member 2)
- PDLIM1 (PDZ and LIM domain 1)
- TLR4 (toll like receptor 4)
- CXCR4 (C-X-C motif chemokine receptor 4)
- SOX2 (SRY-box transcription factor 2)
- ABHD4 (abhydrolase domain containing 4, N-acyl phospholipase B)
- CEBPD (CCAAT enhancer binding protein delta)
- ZNF589 (zinc finger protein 589)
- CASP2 (caspase 2)
- STK10 (serine/threonine kinase 10)
- MSMB (microseminoprotein beta)
- STMN2 (stathmin 2)

Decreased expression (11):
PGAM4, MTERF3, GADD45B, FBXO7, PFN1, PMM2, HSPA1A, SLC25A3, CD320, PTTG1IP, NDUFB8
